Set: HMB-Val-Ser-Leu-VE
Species: Homo sapiens
Database: Harmonizome dataset DeepCoverMOA Drug Mechanisms of Action
Link: https://pubchem.ncbi.nlm.nih.gov/compound/11752486
Set type: drug perturbation
Association: gene-small molecule associations by differential expression of gene following small molecule perturbation
Measurement: protein expression by mass spectrometry

High expression (100):
- NR1D2 (nuclear receptor subfamily 1 group D member 2)
- BAHCC1 (BAH domain and coiled-coil containing 1)
- STYK1 (STY kinase 1)
- DNAH1 (dynein axonemal heavy chain 1)
- MAP3K1 (mitogen-activated protein kinase kinase kinase 1)
- PEX2 (peroxisomal biogenesis factor 2)
- FTH1 (ferritin heavy chain 1)
- FAM193B (family with sequence similarity 193 member B)
- NAP1L1 (nucleosome assembly protein 1 like 1)
- AMPD1 (adenosine monophosphate deaminase 1)
- ZNF335 (zinc finger protein 335)
- TM7SF3 (transmembrane 7 superfamily member 3)
- SGSH (N-sulfoglucosamine sulfohydrolase)
- DENND4B (DENN domain containing 4B)
- PKHD1 (PKHD1 ciliary IPT domain containing fibrocystin/polyductin)
- SORT1 (sortilin 1)
- ZNF354A (zinc finger protein 354A)
- AGRN (agrin)
- TNIP2 (TNFAIP3 interacting protein 2)
- KMT2B (lysine methyltransferase 2B)
- KCNK5 (potassium two pore domain channel subfamily K member 5)
- IFT22 (intraflagellar transport 22)
- GALNT4 (polypeptide N-acetylgalactosaminyltransferase 4)
- TTC27 (tetratricopeptide repeat domain 27)
- MRC2 (mannose receptor C-type 2)
- EPHX4 (epoxide hydrolase 4)
- PRXL2A (peroxiredoxin like 2A)
- CEP112 (centrosomal protein 112)
- TAF1B (TATA-box binding protein associated factor, RNA polymerase I subunit B)
- EBAG9 (estrogen receptor binding site associated antigen 9)
- IMPACT (impact RWD domain protein)
- ZNF581 (zinc finger protein 581)
- E4F1 (E4F transcription factor 1)
- AKT1S1 (AKT1 substrate 1)
- IL17RB (interleukin 17 receptor B)
- TMEM101 (transmembrane protein 101)
- GSTO2 (glutathione S-transferase omega 2)
- ARL13B (ARF like GTPase 13B)
- LAMA3 (laminin subunit alpha 3)
- HSP90AB3P (heat shock protein 90 alpha family class B member 3, pseudogene)
- PIP4P2 (phosphatidylinositol-4,5-bisphosphate 4-phosphatase 2)
- HGH1 (HGH1 cochaperone)
- POTEI (POTE ankyrin domain family member I)
- NAGS (N-acetylglutamate synthase)
- ENO1 (enolase 1)
- LARGE2 (LARGE xylosyl- and glucuronyltransferase 2)
- NDST1 (N-deacetylase and N-sulfotransferase 1)
- CGRRF1 (cell growth regulator with ring finger domain 1)
- COX16 (cytochrome c oxidase assembly factor COX16)
- LRP1 (LDL receptor related protein 1)
- TIMM10 (translocase of inner mitochondrial membrane 10)
- ZNF57 (zinc finger protein 57)
- KANK3 (KN motif and ankyrin repeat domains 3)
- ARHGAP42 (Rho GTPase activating protein 42)
- ATP5PF (ATP synthase peripheral stalk subunit F6)
- CTSA (cathepsin A)
- AGPAT2 (1-acylglycerol-3-phosphate O-acyltransferase 2)
- TSR2 (TSR2 ribosome maturation factor)
- HOMEZ (homeobox and leucine zipper encoding)
- TRIM37 (tripartite motif containing 37)
- DNAJC14 (DnaJ heat shock protein family (Hsp40) member C14)
- SNAPC2 (small nuclear RNA activating complex polypeptide 2)
- SLC6A8 (solute carrier family 6 member 8)
- RABEP2 (rabaptin, RAB GTPase binding effector protein 2)
- RNF149 (ring finger protein 149)
- CFAP410 (cilia and flagella associated protein 410)
- JAG2 (jagged canonical Notch ligand 2)
- BACE2 (beta-secretase 2)
- ZHX1 (zinc fingers and homeoboxes 1)
- ANP32A (acidic nuclear phosphoprotein 32 family member A)
- HLA-E (major histocompatibility complex, class I, E)
- TBC1D14 (TBC1 domain family member 14)
- MAPK12 (mitogen-activated protein kinase 12)
- PVR (PVR cell adhesion molecule)
- CST6 (cystatin E/M)
- ATP5MG (ATP synthase membrane subunit g)
- RGS19 (regulator of G protein signaling 19)
- ERVMER34-1 (endogenous retrovirus group MER34 member 1, envelope)
- DERPC (DERPC proline and glycine rich nuclear protein)
- CTSL (cathepsin L)
- MPZL2 (myelin protein zero like 2)
- GRAMD2A (GRAM domain containing 2A)
- BAHD1 (bromo adjacent homology domain containing 1)
- MYOM3 (myomesin 3)
- SNX13 (sorting nexin 13)
- BCLAF3 (BCLAF1 and THRAP3 family member 3)
- C1orf198 (chromosome 1 open reading frame 198)
- ESRRA (estrogen related receptor alpha)
- NFE2L1 (NFE2 like bZIP transcription factor 1)
- PDE4DIP (phosphodiesterase 4D interacting protein)
- SEC62 (SEC62 preprotein translocation factor)
- POLK (DNA polymerase kappa)
- COX6B1 (cytochrome c oxidase subunit 6B1)
- POLR2I (RNA polymerase II subunit I)
- NKAP (NFKB activating protein)
- RALGPS2 (Ral GEF with PH domain and SH3 binding motif 2)
- ZBED5 (zinc finger BED-type containing 5)
- ACD (ACD shelterin complex subunit and telomerase recruitment factor)
- PTPN3 (protein tyrosine phosphatase non-receptor type 3)
- CTSB (cathepsin B)

Low expression (100):
PTOV1 DNAL4 TLCD4 SHFL ZNF711 CYP2U1 TMEM14C NRBF2 F13A1 ZNF431 GREB1 MRPL52 SAP30L SOX12 ONECUT2 HSP90AA4P EPG5 NEIL3 ATP8B3 GRAMD4 FAAH2 ITPKB BIRC5 S100A16 IFIT3
TPM1 UBN2 MT-CO1 IL10RB PSMG4 LETMD1 ZNF185 S100A5 CDK18 ZNF611 LYRM1 EMP3 ANKRD36 LTBP1 NOLC1 CLASP1 CIC TMC4 TM7SF2 SLC19A2 CCNE2 ADIRF TP73 GABPB2 CACNB3
TAB3 PTPN21 SGCB KMT5B OSMR IQGAP2 BAX ZBTB5 ZNF557 PHAF1 DENND11 TIMP2 USP31 PLA2G4B ASTE1 NR4A2 PXN FAM234A MZT2B NFYA ACTBL2 YIF1B SUGCT CLCN5 FGF19
C2CD3 UBXN8 TBC1D13 TBC1D10B HRH1 ATP7A SOD2 MMACHC ANGPTL4 PPARD SERBP1 PLAUR SLC25A28 AKTIP POLR2K KIAA1191 NECTIN2 CCNYL1 ZNF700 SCAND1 FKBP14 FKBP1A DENND2D BTN2A1 B3GNT2
